GSE185519 1 V 5 GILTERITINIB HUMAN
Homo sapiens, Enrichr library RummaGEO DrugPerturbations 2025

Study: GSE185519
Set type: genes differentially expressed after treatment with a drug or compound
Resource: https://rummageo.com/

Up-regulated or higher (316):
ABCA7, ABHD8, ACAD11, ACCS, ACSM3, ACTA2, ADA2, ADAMTSL4, ADGRB1, ADGRE1, ALDH3B1, AMPD3, ANPEP, ANXA6, AOAH, AOC1, AP5B1, APOBEC3H, ARAP3, ARHGAP27, ARHGEF10L, ARHGEF11, ARHGEF40, ARRB2, ARSD,
ASAH1, ATG16L2, BCL2L14, BNIP3L, C11orf21, C16orf96, C3, C5, CACFD1, CACNA2D3, CALCOCO1, CAMK1D, CARD9, CCDC159, CCDC30, CCDC88B, CCR2, CD302, CD68, CD93, CDRT15L2, CES1, CES4A, CFAP92, CFLAR,
CHFR, CHST2, CIITA, CIROZ, CLEC12A, CLEC12B, COL24A1, CPM, CRIP3, CSF1R, CST3, CTNNBIP1, CTSA, CTSO, CXCR2, CYBB, CYBRD1, CYP2B6, DNASE2, DOC2A, DOK3, DTX4, EEPD1, EFHC1, EMILIN2,
ERC2, ERO1B, ETS2, EVI2B, F13A1, FAM43A, FCER1G, FCGR2B, FCGRT, FGL2, FGR, FHIP1B, FIBCD1, FLVCR2, FUCA1, GAPT, GAS6, GAS7, GCNT1, GDPD5, GGA2, GLIPR1, GNG7, GPR162, GRAPL,
GRN, GTF2IRD2B, GZMH, H2BC12, HACD4, HAL, HDAC6, HHIPL1, HLA-DMA, HLA-DQB2, HLA-DRA, HLA-DRB3, IFI30, IL10RA, IL13RA1, IL16, IL4R, IL6R, IQCN, IQSEC2, IRX3, ITGB7, ITM2C, JAK3, JAML,
JUP, KCNQ3, KCTD12, KIAA0513, KLHDC8B, L1CAM, LAMP1, LAMP5, LAPTM5, LCN2, LHPP, LILRB2, LIN7A, LPXN, LRRC25, LY6D, LYZ, MANBA, MAP3K12, MAP3K14, MAP4K1, MCHR1, MEFV, MGAT4A, MGST1,
MIMS2, MMP11, MMP2, MMP28, MPEG1, MPZ, MPZL1, MS4A6A, MTARC1, MTURN, MXD4, MYO15B, MYO9B, NAAA, NAIP, NCOA4, NFAM1, NHSL2, NID1, NISCH, NIT1, NLRP1, NOD2, NUDT16, OLFML3,
OPHN1, ORMDL1, OSBPL5, PADI2, PAQR8, PARVG, PCCA, PCDHA3, PCDHA6, PCDHGC3, PCP2, PCYOX1L, PEAK3, PECAM1, PEDS1, PFKFB3, PHACTR1, PIK3IP1, PLAC8, PLAGL1, PLD3, PLEKHA6, PLEKHG3, PLEKHO1, PLVAP,
PLXND1, POMT1, PPM1F, PPP1R9B, PRAMEF9, PRDM1, PRKAR2B, PRTN3, PTAFR, PTCH1, PTGER2, PTPN2, PXMP2, RAB37, RAB40B, RASA4, RASA4B, RASGRP4, RBM47, RIN3, RNASE6, RNF175, ROGDI, RTN4RL2, RXRA,
SAMHD1, SCN4B, SEL1L2, SERPINB1, SERPINB10, SESN3, SEZ6L2, SFTPA2, SH3BGRL, SH3BP5, SIGLEC14, SIGLEC7, SIRPB2, SLC26A8, SLC29A3, SLC2A6, SLC35A1, SLC40A1, SLC44A2, SLC45A1, SLC46A3, SLC4A3, SLCO3A1, SLITRK2, SMAD3,
SORL1, SOX13, SPIB, SPINT2, SRD5A1, ST3GAL6, ST8SIA6, STAB1, SYCP2L, TADA2B, TDRD9, TEKT3, TENT5A, TEX2, TFAP2E, TFEC, THBS3, THBS4, THEMIS2, TIMP2, TLE4, TLR10, TLR6, TMEM150B, TMEM176A,
TMEM176B, TMEM63C, TMEM8B, TMOD2, TNFAIP2, TNFSF13, TNFSF13B, TOM1L2, TP53INP1, TPM1, TSGA10, TSPAN14, TSPAN32, TSPOAP1, TTYH2, TUBG2, UPK3A, USP48, VAT1, VCAN, VIM, VMAC, WASHC2C, WIPI1, XPC,
YPEL3, ZMYM6, ZNF117, ZNF155, ZNF185, ZNF224, ZNF266, ZNF28, ZNF302, ZNF385A, ZNF497, ZNF605, ZNF655, ZNF761, ZNF83, ZNF862

Down-regulated or lower (751):
CHCHD3 CCNE2 RRP1B DDX59 JUND IDH2 CDT1 CENPO POGLUT3 LARS1 HDAC2 NUP62 COLGALT1 DDX60L RHOBTB1 LRRCC1 SLC37A4 HSPA4L NEDD4 PRMT1 BCAT1 TMEM109 CDK9 GART SCLY
PPM1E ENOPH1 MTERF3 FKBP5 KCTD15 CHST11 SHMT2 TSHZ1 NOC2L CNKSR2 EPS8 IQCB1 TRIM41 RNF167 CADM1 RPS6KA2 PRSS12 PPM1G STAU2 CSK SMC1A TRNT1 WARS1 TBC1D1 THOC3
NUTF2 TRAP1 TYMS BCCIP SPRY1 SUPV3L1 BAG2 DNAAF5 INCENP VDAC1 IFIT3 STIP1 TARS1 KPNA6 ZCCHC7 RCC1 KATNB1 MTFP1 PGAP4 NUP88 SLC9A3 TOMM40 PHB1 NREP SNRNP40
CAAP1 LIMK2 VSIG2 NAA15 MRPL30 LRPPRC DNAJC1 XRCC2 XAF1 EXOSC10 CCT7 PYCR2 KIF2A PCGF6 POLR3E SRSF1 KAZALD1 UBP1 MSL3B HYAL2 TLE1 DARS2 GJA1 RNF4 NRROS
NVL SLC7A1 SRPK1 PSPH HASPIN LAS1L ATP10A SLC25A25 ERCC6L MEST MYO19 CARM1 C9orf40 TMEM106C GNL2 ZBTB35 SLC1A4 SLC38A2 ANKLE2 TUSC1 TGDS KIF24 GALNT14 GATA2 RNF145
NPM3 ARHGDIA NEXN CLPTM1L CECR2 TUBA1B PTPN7 HSPA4 IL31RA SLC25A5 LRRC20 PTBP1 OAF RPRD1A RPF2 COXFA4L2 RXFP1 RAB44 ICMT APOL6 TFDP2 PDS5A DLAT U2AF2 TENT4A
CASP8AP2 RBM38 CYCS RRP7A DNAJA3 NACC1 CEP72 RAD51D PDXP PTGES2 NINL HSD17B12 E2F1 GPR84 TUBB MTREX HSPBP1 WDHD1 IPPK KDELR2 LY6E DNAJC21 ETV4 WDR36 SEPTIN8
NOC4L MYCBP2 BRCA2 SOX4 SAPCD2 MFSD2A DTL POLD1 SEMA3A PPP2R2A AKR1B1 NUP205 NUP188 XPOT SLC38A5 PSMC3IP EXO1 LYAR HSPA9 PAICS NDUFAF2 NCOR2 PGAM4 XPO5 GNA15
CCNF NARS1 MARS1 SBNO1 PDIA6 NAXE RPL11 CDCA7 RIOX1 KCNG1 PHF14 FANCA RANBP3 NECTIN2 PLIN4 PSAT1 HYPK MPO CCDC66 LIMA1 LARS2 ASNS JADE1 DNAJC2 TOPBP1
RUVBL2 ACOT7 IFIT1 SHOX2 CCNK CCL5 TSEN15 POLR1E GOLGA8A SUCNR1 PTPN11 DYSF MEX3D MRPL3 HTATIP2 RBM10 ITGB5 CEP57 ARMC8 ATIC TIMM44 CCT6A RARS1 TRAF4 SLC25A1
SEH1L TMEM97 DUSP5 ZNF143 FASTKD3 DNMT1 CDKN2AIP DEPDC7 SEPTIN11 LMO1 CSNK1E CCT5 SART3 TRPM7 FBXO45 CDK4 NDC1 DNAJC11 NUP35 NCS1 USP48 EIF4B TXLNG KDM7A CIP2A
MRPL4 SUV39H2 CD3D CD109 LOXHD1 C18orf54 CNST PCCB HNRNPLL GLO1 YBX1 TMEM33 MSTO1 GDAP1L1 STX1A CSTF3 FOXM1 IPO5 TNFRSF14 IBTK CCDC86 LRATD2 SLC16A1 EIF4H LRRC59
TCF19 BYSL UTP4 THAP4 RDH10 SLMAP DCTPP1 NKRF DDX60 SLC35D4 RAD51 SRPRA CLN6 DDX23 AGAP1 SLC27A4 PA2G4 CLPP DPH2 DBN1 GTF2F1 SCO1 AARS2 ADORA2A AGA
MASTL SYNGAP1 TNIP2 EIF2B3 GEMIN5 YWHAG DHRS13 FIRRM MMS22L HSPE1 ABCF2 TRMT61A BMP8B DCTD ZNRF1 CDC25A PPP5C UXT KIF21B PUS1 CCT2 XPO7 B4GALT2 TONSL PARP1
PPP1R15B HLTF MRPS34 GALP PPP3R1 MSH2 SLCO4A1 CCND2 ETV5 ENPP2 PSMC4 ACO2 IL2RG CTPS1 RTEL1 CACNA2D4 ORC3 GARS1 MAP3K21 PSME2 PRR7 NBDY PRKCQ APEH SRSF2
C5orf34 PSMD3 NUP54 LCP2 SHQ1 CDH24 GNL3L YARS2 CBR1 CPSF4 GALK1 CNOT12 TRIB3 SLC7A5 PRPF19 DDX56 ECE1 COASY TEAD4 HELLS LNPK CAMK1 SERBP1 LDHA TUFM
DIS3 TOP3A BLMH MAIP1 NAT10 PXDN XBP1 FDPS TLE5 SATB2 CENPV FAHD2B CKS1B LMNB2 MCM6 TRIM65 SLC39A3 RAMP1 PWP2 PGM1 DNMT3B AP1B1 ANKH UBA5 HNRNPA0
FSCN1 SDF2L1 CLTA FUBP1 PTGR3 MAP2K1 PTGFRN ZNF598 MED17 SH3RF1 SPICE1 DNAJA4 SLC22A16 STAT1 ATAD3B SMG5 CCNI RPP25 RABGGTB WDR4 POLDIP2 BEX2 PRDX1 RMC1 GRB10
POTEF KPNB1 SFMBT1 PYCR1 PALS2 TUBG1 ROCK1 IVNS1ABP GPT2 ZNF280B UNG LETM1 ETS1 DLX2 MAPK8 NOLC1 SEC61A1 KLHDC4 STRIP2 GTF3A NR4A1 SLC25A2 CHST10 LRIG1 RRS1
CARS1 CISH FOSL1 TAF4B PDPK1 AHSA1 DROSHA HROB CD300A ACTR3B SLC25A15 NLE1 DSCC1 SMTN UBA2 FEN1 WT1 SMARCD1 MYBL2 TRAIP THOP1 DYNC1I1 OCSTAMP CSE1L MCUR1
SF3B4 FANCI WDR74 NCK2 HGH1 PPME1 SLC20A1 TCOF1 NUDT8 MTRR PCLAF SLC29A1 MICOS10-NBL1 TACR1 AMMECR1 METAP1 SRRT RASA2 HOMER1 FARSA HSPD1 ABCB8 XRCC6 MCM7 MCM8
CXXC1 MPHOSPH6 EPRS1 TP73 LOC102724560 TCP1 MID1IP1 DONSON INPP5J POLE PLK4 LARP4 LDHD CENPP ABHD17C RBM19 MTHFD1 PKP4 PHGDH ATAD3A PAQR3 CCNH ADM2 NONO GNPAT
ZGRF1 DHX30 RAD54L TTI1 CBX2 IFRD2 SMARCA4 POLR3A PFKL DHDDS TMEM154 GINS4 PODXL2 NDUFS8 OGFOD1 CEP85 LAPTM4B TPGS2 MTHFD1L ENO1 SPHK1 TCERG1 PARP12 MYC CHMP5
POLK VKORC1L1 ELOVL6 MEF2C MEPCE BANK1 MFN2 CCDC51 SLC43A3 MTBP USP18 LRRC14 SH3D19 ZNF512B ZNF622 MLC1 OTP HDAC9 UBE3C TOMM34 ATAD2 ATAD5 METTL13 WDR77 NSD2
VANGL1 DDB1 RIOK1 SENP3 FYN PRPF4 BCS1L PKN1 GABRG1 S100A9 GSTCD TSLIG3A SKA3 PGK1 WDR41 HEYL OGDH IFIT2 CHAF1A SLC35F2 UBE2M B9D1 AGPS CSTF2 SRP72
ATP11C DLGAP4 CEP78 HSPB1 MRPS30 FANCG MECR NOMO2 KHDRBS1 SLC38A1 PHLPP1 SIGMAR1 NCAPD2 FBXO21 FASTKD4 BAZ1B BOP1 SCMH1 IQGAP3 PCK2 CHD7 SLC43A1 DAXX CCP110 FTSJ1
KANK1 YARS1 EIF4EBP1 ZNF532 TUBE1 MMP14 RIPK2 ARHGAP44 PCDHB11 CMSS1 CEP85L IARS1 LRP3 ASPM ACSL3 GALM PFKP PKMYT1 SLC27A2 TXNDC11 PACC1 SUZ12 VAT1L USP32 MRPL17
TTLL12 PLCXD1 RADIL HMX3 BRIX1 RANBP9 POLR3G TRMT11 CABLES1 EMILIN1 BLM SLC1A5 NUDC OCIAD2 AHCTF1 RNF6 ALDH1L2 NEFH ELAC2 STC2 LONP1 DDX11 SLC3A2 RBM15B POLD2
CDIN1 SET HADH RANGAP1 ETF1 NES NME6 VLDLR LTAP1 HAUS6 AARS1 EED NUP155 KARS1 NEDD1 NCAPD3 SREBF1 LMAN1 CD164 PCBP1 ARHGEF2 PKDCC RBM14-RBM4 HSP90AB1 PRDX2
DPP3 PTK2 FBXO22 GMPS KHSRP DHX9 IPO4 RTL8C NEMP1 TFRC WDR18 PUM3 PAQR4 RNGTT WEE1 SESN2 ILF3 ARF6 HARS1 INTS9 HMX2 BFAR PREB PARP14 GBE1
RAD23A
